BRD-K09716788_4-chloro-2-(4-isopropylbenzamido)benzoic acid KUC105999N_A375_6.0_h_10.0_um
Homo sapiens, Harmonizome dataset LINCS L1000 CMAP Signatures of Differentially Expressed Genes for Small Molecules

Set type: small molecule perturbation
Association: gene-small molecule associations by differential expression of gene following small molecule perturbation
Measurement: gene expression by L1000 assay

Increased expression (44):
MAOA VTCN1 ADAMDEC1 CCND2 ST18 S100A8 DKK3 BCL11A PDGFRA 1060P11.3 CPE EIF5A SERPINA1 CPA3 KMO ELANE CALM3 YWHAE GAS6 TRIM2 S100A9 SMC1A XIST MEF2C BTG2
SPRED2 CLC HOMER3 SCGB2A1 SGK1 ANXA4 RCAN2 MPO WNT5A DST SULF1 MAP7 HSP90B1 CSTA THBS2 PRR15L NBPF10 CA2 RAD21

Decreased expression (38):
AKR1B10, ALDH1A3, ATP6V0E1, C1S, CD59, CDH2, CEACAM1, DDX3Y, DKK1, EIF1AY, FABP5, GATD3, GPRC5A, HPGD, IGFBP4, JPT1, KDM5D, KRT10, LAMC1, LGALS3BP, MALL, MARCKSL1, MIA, MRPS16, MSX1,
NCOR2, PNMA1, RPS11, RPS4Y1, RRS1, S100A2, SLC7A1, STX1A, TCN1, TNFAIP2, TRAPPC3, TSPAN3, XPO7
